# LJP006 A549 24H-KIN001-043-3.33

Organism: Homo sapiens
Source: Enrichr library LINCS L1000 Chem Pert
Set type: genes differentially expressed after treatment with a drug or compound
Resource: https://clue.io/

Up-regulated or higher (52):
RIOX2, PDIA3, PIK3R1, MXRA5, G0S2, TIMP3, TNC, MTDH, COMP, ARMCX3, TTC3, SLC3A2, CCN3, SFRP4, TIPARP, SCYL3, HP, SRP72, EFNB2, THBS2, PURA, FASN, GGCT, GPX7, SCGB2A2,
NEAT1, BST2, UBE2G2, SLC7A1, VCAN, PPIF, XPOT, PSAT1, IGFBP5, TRIB3, ARL4C, DDX21, TRMT1, MMP12, EREG, C1S, MAPKAPK3, FOSL1, SLC19A2, VAT1, PTX3, MLEC, PABPC4, SLC7A11, PTGS2,
TMEM47, ZNF91

Down-regulated or lower (98):
FAR2, PAPSS2, BNIP3L, PSENEN, FCGBP, COTL1, GADD45B, TFF1, CD24, CARHSP1, PCSK1, YPEL5, TUBA1A, CYP2B7P, POLR2I, PON3, TPM1, TMEFF1, TNIP1, MANSC1, TCF4, HSPA2, EFNA1, SCGB1A1, HBP1,
CYP4B1, CD59, GLRX, PRUNE2, CDKN1C, CX3CR1, EFHD2, TSPAN4, HPGD, IL32, VOPP1, CRYM, PBXIP1, BASP1, CEACAM5, ISG20, DNAJC12, TSPAN13, TIAM1, MSMB, CAPNS1, SNN, STMN1, APOD, S100P,
WFDC2, BPIFA1, FBN2, ALOX15B, NTS, TM4SF1, SELENBP1, TBCB, TFPI, DUSP6, HBB, SOX11, IFIT1, F2RL1, AZGP1, MT1F, MICAL2, IGFBP3, FN1, DPYSL2, MAP7, RGS2, PTPRN2, SYT1, LITAF,
AQP3, FABP7, QPCT, MEOX2, CDK19, MB, NEDD9, ME1, COL4A5, RNASE4, ADGRG1, MYO10, SERPINE1, SNAP25, COL4A6, CDKN1B, RTN1, GSTP1, C1orf115, CSGALNACT1, SRD5A1, IFITM3, MGLL
